Organism: Homo sapiens
Source: Enrichr library RummaGEO DrugPerturbations 2025
Set type: genes differentially expressed after treatment with a drug or compound
Resource: https://rummageo.com/

Up-regulated or higher (854):
ABCA2, ABCB5, ABHD6, ABRACL, ABTB1, ACD, ACOT2, ACOX1, ACYP1, ADAM10, ADAMTS1, ADCY6, ADCY8, ADGRG6, AFTPH, AGPS, AHCYL1, AHRR, AK4, AKAP11, ALDH3A2, AMZ1, ANGPTL2, ANKLE2, ANKRD39,
ANO6, ANTXR1, AP5B1, APBB1, ARAP2, ARFGEF3, ARHGAP12, ARHGAP23, ARHGAP24, ARMC7, ARMCX1, ARPP19, ARRDC1, ARSG, ASAP3, ATG2A, ATL3, ATOSA, ATP10A, ATP2A2, AVPI1, AXL, B3GAT1, BACE2, BAHD1,
BAIAP2, BCAT2, BCL2, BCL7A, BDH2, BICC1, BLTP2, BNIP2, BRAT1, BROX, BRSK1, BTC, BTG1, C11orf68, C2CD3, CABLES1, CACNA2D1, CACNB3, CAMTA2, CANT1, CAPN1, CAPN3, CAPN5, CARS2, CASKIN2,
CAVIN1, CAVIN3, CCDC106, CCDC28A, CCDC50, CCDC6, CCDC85B, CCN3, CCNDBP1, CD109, CD151, CD55, CD59, CD68, CD99L2, CDC37, CDH19, CDH2, CDK11A, CDK19, CDR2L, CEBPD, CELF2, CELSR2, CEP131,
CERCAM, CFAP251, CHMP6, CITED2, CLIP1, CLIP2, CLSTN1, CLSTN2, CNOT12, CNTN1, COA4, COG1, COL12A1, COL4A1, COL4A2, COMTD1, CORO7-PAM16, CPAP, CPEB1, CPEB2, CPNE7, CPNE8, CRACD, CRADD, CRAT,
CREB3L2, CREM, CRIM1, CRIP2, CRLF1, CRMP1, CSGALNACT2, CSNK1E, CTBP1, CTDSP1, CTDSP2, CTSB, CTSK, CTSZ, CTTN, CTTNBP2NL, CUL4A, CXCL1, CXXC1, CYB561A3, CYB5R2, CYB5R4, CYFIP1, CYP1B1, CYTH1,
CYTH2, DAB2, DAGLB, DALRD3, DAPK3, DCAF7, DCBLD2, DDX42, DDX5, DENND5A, DEPDC7, DGKZ, DHX30, DIP2B, DIP2C, DKK1, DMTN, DNAJC14, DNAJC6, DNER, DOK4, DPH1, DPP7, DPYSL2, DPYSL3,
DSG2, DUSP8, DVL1, DYRK1B, DZIP1, ECHDC1, ECM1, EEA1, EEIG1, EGR3, EHBP1L1, EHD2, EHD4, EIF2AK4, EIF3F, ELOF1, ELOVL6, ELOVL7, ELP2, EMB, EML3, EMSY, EN2, ENG, ENO2,
ENPP1, ENTHD1, ENTPD6, EPB41L2, ERBB2, ERCC5, ERO1A, ERP29, ESD, ETHE1, EVA1C, EVI2B, EXOC7, EXT2, EYA4, EZR, F8A1, FAAP100, FAM20C, FAM53B, FANCF, FBH1, FBRSL1, FBXL16, FBXL4,
FBXO32, FBXW2, FBXW5, FERMT2, FGFR1, FGFRL1, FHOD1, FKBP8, FLRT2, FMNL3, FNDC3A, FOSL1, FOSL2, FOXF2, FOXK1, FOXO1, FRMD8, FRRS1, FSTL3, FTSJ3, FURIN, FYB1, FYCO1, FYN, FZD7,
GAA, GAB2, GABRB3, GAK, GALC, GALK1, GALNS, GALNT2, GAS2L1, GASK1B, GDI2, GGA3, GLUL, GLYAT, GLYCTK, GMNN, GNAI2, GNB1, GNPDA1, GNPTAB, GOLGA3, GOPC, GORASP1, GPHN, GPR85,
GPRC5A, GPSM1, GRB2, GRN, GSTT2B, GTF3A, H3-3B, HECA, HECW1, HES6, HIF1A, HIVEP2, HOMER3, HOXC10, HPCAL1, HPS5, HRNR, HSBP1L1, HSD3B7, HTATIP2, ICE2, IDS, IFI27L2, IFRD2, IKZF4,
ILK, IMPDH2, INF2, INO80, INPP5K, INPPL1, INSR, INVS, IP6K1, IQCE, IRAK1, IRF9, IRS1, IRX2, ISG20, ITGA3, ITGA5, ITGA7, ITGB1, ITGB1BP1, ITGB8, ITM2B, ITPRIP, JAG1, JOSD2,
JPT1, JUN, KANK2, KAT2B, KAT5, KCNAB2, KCNH1, KCTD12, KCTD2, KDSR, KIAA1671, KIF1C, KIF21A, KIF3C, KIFC3, KIT, KLF11, KLF13, KLF3, KLF4, KLF6, KLF7, KLHL21, KYNU, L1CAM,
LACTB, LAMA1, LAMB1, LANCL1, LARGE1, LARP4B, LASP1, LATS2, LFNG, LGALS3BP, LGALS8, LHFPL6, LIMK1, LLGL2, LMBRD1, LMTK1, LNX2, LOC102724428, LONRF3, LPCAT2, LRIG1, LRIG3, LRP10, LRRC32, LTA4H,
LTBP3, LY6K, LYPD1, MAFK, MAGEA3, MAMLD1, MAN1B1, MAP3K11, MAP3K12, MAP3K3, MAP3K5, MAP4, MAP4K5, MAP7, MAPK4, MAPK8IP1, MAPKAPK3, MARCHF2, MARCHF8, MARCKS, MARVELD1, MBD1, MBD4, MBTPS1, MCRIP2,
MCTP1, MDGA1, MDGA2, MED24, MELTF, MEN1, MEST, METRNL, METTL23, MFSD6, MGAT5B, MGLL, MICU2, MIEN1, MIF4GD, MIIP, MKS1, MLLT6, MMP12, MMP2, MOB2, MOCOS, MOGS, MPST, MRPL23,
MRPL57, MRPS2, MSANTD3, MSRB3, MTA2, MTAP, MTCL1, MTMR4, MTMR6, MTURN, MUS81, MVP, MXD4, MXRA7, MYADM, MYCBP2, MYO1E, MYO5A, MYO6, MZT2A, NADK, NAGPA, NANOS3, NAT9, NBEA,
NBPF3, NCKAP5L, NCOR2, NCS1, NDN, NDRG1, NEDD4, NEDD4L, NF2, NFATC1, NFIB, NHERF2, NHSL1, NIBAN2, NIPA1, NLE1, NLGN4Y, NLRP1, NME3, NNT, NPC1, NPEPPS, NPLOC4, NPTX2, NR4A2,
NR4A3, NRP1, NSMF, NT5C, NUMA1, NUMBL, NUP85, OCA2, ODF2L, OGDH, OGFRL1, OLFML2A, ONECUT1, OPHN1, OPTN, ORMDL3, OSMR, OTUD7A, OXLD1, P2RX4, PAAF1, PAFAH1B1, PALM2AKAP2, PAN3, PARP3,
PARP8, PAWR, PBXIP1, PCBP2, PCDHB11, PCGF2, PCNX3, PDCD6, PDCD6IP, PDE10A, PDE4B, PDK2, PDK4, PEBP1, PERP, PFKFB3, PFKFB4, PFKM, PFKP, PGM2L1, PHLDB2, PHRF1, PIERCE1, PIEZO2, PIP4K2B,
PITPNC1, PITPNM2, PITRM1, PKN1, PKN2, PLA2G15, PLA2G4A, PLAAT3, PLAUR, PLBD2, PLD2, PLEKHG4, PLEKHM1, PLEKHM2, PLEKHO1, PLOD3, PLPP4, PLXNC1, PM20D1, PMEPA1, PNPLA2, PNPLA6, POC1B, PODXL2, POMT2,
PPM1H, PPM1L, PPP1R15A, PPP1R26, PPP1R9B, PPP2R5B, PPP4R1, PRDM4, PRDX2, PRICKLE1, PRKAA1, PRKAR1A, PRKCH, PRKCSH, PRKG1, PROS1, PRRC2B, PRUNE2, PTPN11, PTPN21, PTPN23, PTPRD, PTPRE, PTPRH, PTPRS,
PYGL, PYGO1, QARS1, QSER1, QSOX1, QSOX2, RAB33A, RAB43, RAB5B, RAB6A, RAB8B, RAD51D, RALGDS, RAP1GAP2, RAPGEF1, RARA, RASEF, RASIP1, RASSF1, RASSF7, RBFA, RBFOX2, RBM17, RCBTB1, RELA,
REPS1, RETREG1, RGMB, RHOBTB1, RHOG, RNASEH1, RNASEH2B, RNASET2, RNF123, RNF144B, RNF169, RNF6, RNMT, ROCK1, RPS6KA2, RSRC2, RTKN, RUNX1, SACK1G, SAP30BP, SATB1, SATB2, SBNO1, SBNO2, SCN1B,
SCO2, SDF4, SDHA, SDSL, SEL1L3, SELENON, SEMA3B, SEMA4C, SEMA5A, SEPTIN9, SERF2, SERPINB8, SESTD1, SETDB2, SFT2D2, SGMS1, SGPL1, SGSH, SH2B3, SH3BGRL3, SH3GLB2, SH3PXD2B, SH3TC1, SHISA2, SHROOM2,
SIPA1, SIRT2, SKI, SKIL, SLC12A6, SLC15A4, SLC16A6, SLC16A7, SLC22A15, SLC25A19, SLC35C1, SLC35E2B, SLC37A2, SLC38A10, SLC38A12, SLC39A6, SLC43A3, SLC44A1, SLC45A3, SLC49A3, SLC4A2, SLC5A4, SLC5A8, SLC6A15, SLC7A1,
SLC7A11, SLC7A4, SLC9D1, SLFN12, SMAD2, SMAD4, SMARCC2, SMARCD1, SMARCD2, SMIM29, SMIM44, SMPD1, SMURF1, SMURF2, SNX14, SNX9, SORBS1, SP100, SP140L, SPATA13, SPATA20, SPCS2, SPECC1, SPHK1, SPNS1,
SPSB3, SPTLC2, SS18, SSBP4, SSU72, ST3GAL5, ST6GALNAC2, STARD10, STARD13, STARD3, STARD4, STAT6, STBD1, STC2, STEAP3, STRADA, STX17, STX2, STX4, STXBP1, SUDS3, SUGT1, SUN1, SUPT20H, SYNE1,
SYNGR2, SYTL5, SYVN1, TACC1, TAF15, TAX1BP3, TBC1D16, TBC1D2, TBC1D9, TCF7L1, TCIRG1, TCTN2, TDRD3, TEAD1, TEPSIN, TEX10, TEX2, TFAP2A, TGFB1I1, TGFBI, TGIF1, THAP12, THBD, TICAM1, TIMP2,
TLE1, TLE4, TLE5, TLR6, TM4SF1, TMC6, TMEM108, TMEM132A, TMEM138, TMEM168, TMEM181, TMEM259, TMEM94, TMX3, TNFAIP3, TNFRSF11A, TNFRSF12A, TNFRSF19, TOLLIP, TOM1, TPCN1, TPCN2, TPGS1, TPM4, TPPP,
TPRG1L, TRADD, TRAF3IP2, TRAK1, TRAK2, TRIM3, TRIM44, TRIM65, TRPV4, TSC22D1, TSEN54, TSHZ3, TSPYL1, TSPYL4, TTYH3, TUBA1A, TUG1, TULP4, TWF2, TYK2, TYSND1, UBALD2, UBE2J2, UBE3B, UBXN1,
UBXN2B, UCN2, UGT8, UNC13D, UNK, UPP1, USP19, USP36, USP6NL, UVRAG, VAMP4, VAPA, VDR, VEZF1, VPS18, VPS29, VWA1, VWA8, WASF3, WASHC2A, WASHC2C, WBP2, WDR37, WDR47, WDR81,
WIPI1, YPEL4, YWHAH, ZBED3, ZBTB17, ZBTB38, ZBTB4, ZBTB47, ZBTB7A, ZCCHC2, ZDHHC13, ZDHHC5, ZEB2, ZFTA, ZMYND11, ZNF24, ZNF326, ZNF37A, ZNF516, ZNF521, ZNF561, ZNF71, ZNF747, ZNF83, ZNF888,
ZSCAN12, ZSWIM4, ZSWIM8, ZYX

Down-regulated or lower (782):
A2M AARS2 ABCA3 ABCC5 ACOT11 ACSL1 ACSS2 ACTA2 ADAM19 ADAMTS17 ADARB1 ADAT1 ADGRB2 ADGRL1 ADI1 ADIPOR2 AEBP1 AEN AFAP1 AFAP1L1 AFAP1L2 AFF4 AHCY AIFM1 AKAP17A
AKR1A1 ALDH1A1 ALDH1A3 ALDH2 AMOT AMOTL2 ANK2 ANKRD13C ANKRD44 ANKRD46 ANKS1A AP3M2 APOE ARHGAP39 ARHGAP42 ARHGDIB ARL10 ARMC9 ARRDC4 ASAP1 ASAP2 ASB9 ASPNAT ASRGL1 ATAD2
ATF5 ATN1 ATOH8 ATP1B3 ATP5F1D ATP6V1H B4GAT1 BAALC BAAT BACC1 BBS1 BCAN BCAR1 BCAS3 BCCIP BCL2A1 BCR BEX4 BHLHE40 BLMH BMP7 BOP1 BRMS1L BRPF3 BTG2
C11orf24 C1orf21 C1S C21orf91 C2CD2 C5orf15 C8orf33 CACNA1H CAPN7 CASP3 CCDC137 CCHCR1 CCND1 CCNG1 CCNI CCS CCSAP CD200 CD74 CD99 CDC20 CDC45 CDC6 CDCA3 CDCA8
CDH15 CDK5R1 CDK6 CDPF1 CEACAM1 CENPN CENPV CERS4 CERT1 CHCHD6 CHEK1 CHMP2B CHSY1 CHSY3 CITED1 CLEC11A CLIP3 CLU CMBL CNTNAP3C COL15A1 COL22A1 COL2A1 COL6A1 COL6A2
COL9A3 COMT COPS7A COPZ2 CORIN CORO1B COTL1 CPM CPNE1 CPNE5 CPT2 CPVL CRTAC1 CRYAB CSF2RA CSPG4 CST1 CTHRC1 CTNNBIP1 CTPS1 CTSF CTSO CTXND1 CUL4B CXXC5
CYB5B CYGB CYP4V2 CYP51A1 CYP7B1 CYTH3 CYTL1 DACT1 DAGLA DCP2 DCT DCTD DCXR DDR2 DDX39A DDX3X DDX3Y DDX47 DGAT1 DIPK1C DIRAS1 DLC1 DLL3 DNAJA4 DNAJB11
DNM1L DNMT3B DPH2 DPP3 DPYSL4 DRG2 DSN1 DSTYK DTD1 DTWD2 DUSP15 DYSF E2F1 EAF1 EDA2R EDC3 EDNRB EEF1A2 EFHD1 EFR3A EHD3 EIF2S2 EIF3C ELMO2 EMG1
ENAH ENC1 EPB41 EPDR1 EPHA2 EPHB4 ERAP1 ERCC6L2 ERGIC2 ETF1 ETNK1 ETNK2 ETV4 ETV5 EVA1A EXO5 EXTL1 F2R FAF2 FAM169A FAM174B FAM178B FAM89A FANCD2 FASN
FBLN1 FBXO17 FBXO22 FGF13 FGFR1OP2 FKBP10 FKBP4 FLNC FLRT3 FMNL2 FN3KRP FNIP1 FOXD3 FOXM1 FRMD6 FSCN1 FZD6 FZR1 G3BP2 GADD45A GAL3ST4 GAMT GAPDH GAPDHS GAS7
GATA4 GATD3 GCNT2 GCSH GDF15 GFPT2 GINS4 GIPC3 GJB1 GLB1L GM2A GMPR GNAS GNG7 GOLT1B GPAA1 GPC4 GPHRA GPR143 GPS1 GPT2 GPX3 GRK5 GSTM3 GSTP1
GTPBP1 GTSE1 GYG2 H1-0 H2BC12 H6PD HABP4 HADH HAPLN1 HAS2 HBEGF HDAC3 HDGFL3 HEY1 HGH1 HJURP HLA-DRA HLA-DRB4 HM13 HMG20A HMGB2 HMGCR HMGN1 HMGXB3 HNRNPAB
HOMER2 HOXB2 HOXB6 HOXB7 HOXB8 HPGD HSD17B14 HSPA2 HSPA9 HTRA1 IARS1 ICAM1 ICOSLG ID1 ID2 ID3 IDH1 IDH2 IER5 IFRD1 IFT172 IGFBP3 IGFBP4 INPP5F INTS13
INTS6L IPO11 IPO8 IPO9 IRF4 ISYNA1 JADE2 JARID2 JRK JUP KANK1 KCTD20 KDM2A KIAA1755 KIF20B KIF23 KIF26A KIF7 KIRREL1 KLHL27 KLHL42 KLHL6 L3MBTL2 LAPTM4B LARP6
LDHB LDLR LGI3 LGMN LIMD1 LIMK2 LINS1 LMBR1 LMNB1 LOC102724560 LONP1 LOXL2 LOXL3 LOXL4 LPAR1 LPAR3 LPCAT3 LRATD2 LRP3 LRP5 LRP8 LRRC4B LSAMP LTK LYPD6
LYSMD4 M6PR MACROH2A1 MAGED2 MAGED4 MAGOHB MAP1LC3A MAP7D2 MAPRE1 MARCKSL1 MATN2 MCAM MCCC1 MCCC2 MCF2L MCM3AP MCM4 MDM2 MED21 MEF2A METTL6 METTL9 MFAP3 MFAP3L MFGE8
MGAT5 MIA MICA MICOS10-NBL1 MKRN2 MLANA MLF2 MLLT11 MMP15 MNMIP1 MOGAT3 MOK MOXD1 MPRIP MPZ MRPL11 MRPL37 MRPS18B MRPS6 MTG1 MTMR1 MTSS2 MX1 MYBL2 MYL9
MYO1B MYO1D NACAD NANS NASP NCAPD2 NCAPG NCK2 NDE1 NDST1 NDUFA9 NDUFV1 NDUFV3 NFATC2 NFATC4 NFKBIE NFYA NGLY1 NME4 NMNAT1 NOP2 NPAT NPTXR NRG3 NRN1
NRROS NSG1 NUCKS1 NUP210 OBSL1 OPLAH OPRD1 OSBPL9 OSGIN1 P2RX7 P3H1 P3H2 P3H3 PABPC1 PACS1 PAPSS1 PAQR8 PARVB PCDH1 PCDH7 PCDHGA12 PCDHGC3 PCLAF PCSK1N PCSK6
PDE3B PDK3 PDXDC1 PDXK PELI3 PER1 PEX6 PFKL PHB2 PHF20 PHGDH PHLDA3 PHTF2 PI15 PIGA PIK3R1 PIK3R3 PINX1 PIR PITPNM1 PKNOX2 PLA1A PLAT PLCB4 PLCG1
PLCXD1 PLEKHG5 PLK2 PLOD2 PLTP PLXNA2 PLXNB2 PNMA8A PNPLA3 POFUT2 POGLUT3 POLD1 POLR2K POLR3G PPFIBP1 PPIP5K2 PPM1K PPP1CA PPP1R12B PPP2R3B PRAG1 PRDM7 PRDX1 PREX1 PRIMA1
PRIMPOL PRKX PRMT2 PRMT7 PRNP PROC PRPF19 PRPF38A PRPF40A PRPS1L1 PRR11 PRR5 PRSS23 PRXL2A PSMB2 PSMB4 PTAR1 PTCD3 PTK7 PTMS PTP4A3 PTPRF PTPRU PTPRZ1 PTTG1
PUF60 PURA PWP2 PXDN PYCARD PYCR1 QPRT RAB1B RAB38 RAB5IF RAD54L RAMP1 RANBP10 RAP1GAP RARS1 RASSF8 RBBP4 RBM14-RBM4 RBM4 RBMS3 RBMX RCAN1 RCC2 RGS1 RGS12
RGS20 RHOD RHOQ RIC1 RIPK4 RIPOR2 RNF128 RPRD1B RPS6KA3 RPS6KB2 RRBP1 RRM2 RRM2B RRP1B RTN4RL1 RUBCNL RYBP S100A1 S100A4 S100B SAFB SAMM50 SAR1B SCAF4 SCARF2
SCD SCIN SCRIB SCRN1 SCUBE2 SCUBE3 SDC1 SDC4 SDCBP SEC13 SEC22B SEC24A SEC61A1 SELENBP1 SEMA6D SEPTIN6 SEPTIN8 SESN1 SESN3 SFPQ SFRP1 SGCD SH3PXD2A SHC1 SHCBP1
SHROOM1 SIL1 SIM2 SIRPA SLAMF7 SLC12A7 SLC18B1 SLC22A17 SLC24A5 SLC25A15 SLC25A17 SLC25A4 SLC25A6 SLC27A3 SLC29A2 SLC2A10 SLC2A3 SLC30A1 SLC5A3 SLC5A6 SLC7A8 SMAD3 SMARCA1 SMIM29 SMOX
SNTB1 SNX18 SNX5 SORCS1 SOX13 SOX5 SOX8 SPARC SPDL1 SPINT1 SPON2 SPRY4 SPTBN2 SQLE SRBD1 SRC SRFBP1 ST20-MTHFS ST3GAL6 ST6GAL1 ST8SIA1 STAG3 STING1 STK10 STK32A
STXBP6 SUCNR1 SUSD5 SV2A SYNGR1 SYNJ1 SYNM SYNPO SYTL2 TAF11 TAF12 TBCD TBX18 TC2N TCOF1 TDRD7 TENT5B TFRC TGFA TGFBR1 TGIF2 TGM2 THEM4 THOC2 TICRR
TIMELESS TLX3 TM9SF4 TMCC2 TMEM109 TMEM164 TMEM229B TMEM67 TMPRSS4 TMTC1 TOM1L2 TOP1 TP53INP1 TPI1 TPM2 TRAF4 TRAPPC10 TRAPPC11 TRIB1 TRMU TRO TRPC4AP TRPV2 TSEN2 TSPAN10
TSPAN14 TSPAN3 TSPAN7 TSPAN9 TSPYL2 TSPYL5 TTC19 TTC3 TTLL4 TTPAL TUBB2B TUBB4A TUFT1 TYR U2AF1 UBE2V2 UFD1 UGP2 ULK2 UQCC1 USP5 USP51 WARS1 WASHC5 WDR26
WDR3 WDR4 WDR91 WFDC1 WNK4 WWC3 WWOX XPC XPO5 XPO6 XYLT1 YBX3 YIF1A ZC3H12C ZC3H7A ZFAND5 ZFP36L1 ZMAT3 ZNF141 ZNF274 ZNF354C ZNF362 ZNF503 ZNF518A ZNF595
ZNF618 ZNF654 ZNF689 ZNF703 ZNF714 ZNF827 ZWILCH

Gene list: GSE213588 10 V 3 TRAMETINIB HUMAN
Study: GSE213588
